Organism: Mus musculus (genes given as human orthologs)
Source: ChEA3 benchmark signatures
Content: genes that go up after a single transcription factor is knocked out, knocked down or overexpressed (GEO study)

Genes (188):
RPL32, RPS20, PSTPIP2, RPL23A, TRIB3, RPL9, GAS5, SLC2A3, RPS7, RANBP1, PSAT1, CDC34, CAP1, HSPD1, PRTN3, EEF1B2, KCTD12, MYB, SNHG8, MACROH2A1, TCP1, SLC3A2, RPL38, RPS9, NUP62,
NACA, CKS1B, FAU, CYTIP, NEDD4, RPS27A, RPL36, ANP32B, RPL13A, PEBP1, ALDOA, NOC4L, RPS23, PIGQ, HSP90AB1, RPS17, RPS10, RPS8, RPS11, LAT, RPL18, ALOX5AP, EEF2, ASNS, RPL10A,
RPL12, RPL7A, IMPDH2, POLR1D, RAC2, MT2A, NARS1, IGF1R, RPL22, RPL18A, PYGL, RPL8, GATA2, RPL35, PHGDH, PHLDA3, SARS1, LBR, RPL10, LGALS3BP, MRPL24, PRDX6, ADGRG1, HK2, RPL3,
BIRC5, ATF4, GSR, RPL19, GAPDH, RPL26, BNIP3L, RPS26, UBE2H, RBBP7, RPS12, BNIP3, NUP107, IFI27, EIF4EBP1, GLRX5, RPL14, RPL27, UBA52, RPL41, RPL13, SELENBP1, RPLP0, GALK1, HACD4,
EGLN3, AP3S1, CCT2, RPS5, RPS27L, EIF4A2, SPI1, ALOX5, ITGAL, CCNB2, NRGN, RPL4, RPS14, TPI1, GYPA, RPL15, RACK1, RPLP1, SLC16A3, NPM1, CDKN1A, COPZ1, CSGALNACT2, HPSE, FCGR2B,
FCGR3A, HPRT1, RPS15, CEBPB, RPS28, NCF1, PAICS, RPL23, RPS2, CKS2, F13A1, PGAM1, TMSB4X, MKI67, EIF4B, UBALD2, FAM162A, ID1, SNHG6, NOP10, SNHG1, RPL35A, SNRPG, MT1A, PGK1,
RPL6, RPL17, MIF, RPSA, C1QBP, MTHFD2, PERP, MYL12B, RPL36A, RPL7, BANF1, CTSZ, PABPC1, RPL28, TUBA1B, PKM, RPL34, RPL37A, COX7A2L, RPL5, RUVBL2, BSG, EEF1A1, ERO1A, RPL24,
RPL27A, INTS6L, RPS4X, CD81, EIF3F, RPLP2, NDUFV3, RPS21, CDK1, RPS18, MYC, EMILIN2, RPL11

Experiment: GATA1 MUT MOUSE GSE2433 CREEDSID GENE 979 UP
